Organism: Homo sapiens
Source: Enrichr library RNAseq Automatic GEO Signatures Human
Set type: genes differentially expressed between conditions of a GEO RNA-seq study

Up-regulated or higher (250):
A2M, AC013264.1, ADAP2, AKAP13, ALOX5, ANK1, ANTXR2, ANXA1, ANXA2, ANXA5, APOL1, APOL3, ARF6, ARHGAP18, ARHGAP31, ARL4C, ARL6IP5, ARRDC3, ATP6V1H, ATP7A, AXL, BAZ2B, BCL11A, BHLHE40, BIRC3,
BMF, BMPR2, BTG2, C1orf54, C3AR1, CASP10, CCDC71L, CCR7, CCSER2, CD244, CD36, CD68, CD69, CD83, CD96, CDH1, CDKN1A, CFLAR, CHMP5, CHODL, CKLF, CLEC2B, CLEC7A, CSF1R, CSPG4P13,
CTNNA1, CTNND1, CX3CR1, CXorf38, CYLD, CYRIA, CYTIP, DAPP1, DDX60, DENND5A, DHX58, DOCK10, DOCK8, DPP4, DSE, DUSP18, ECM1, EIF2AK2, EIF2AK4, EMP1, ENO2, EPSTI1, ESYT1, EVI2A, EZR,
FCER1G, FCGBP, FGL2, FILIP1L, FOSL2, FXYD2, GALM, GAS7, GCNT1, GLG1, GMPR, GNS, GPR137B, GPR68, HAVCR2, HEPH, HERPUD2, HESX1, HLA-DRA, HLA-DRB1, HOMER2, HSH2D, ID2, IFI16, IFI35,
IFI44, IFI44L, IFI6, IFIH1, IFITM1, IGFBP4, IGFBP5, IL10RA, IL18, IL23A, IRF9, ISG15, ISG20, ITGA4, ITGA5, ITPR1, JAK2, KLF4, KLF9, KLHL5, LAG3, LAP3, LGALS1, LGALS3, LGALS9,
LILRB1, LIMA1, LMO2, LPP, LRRK2, MAP2K1, MASTL, MFN1, MGST3, MICB, MPZL3, MS4A7, MX1, MX2, NBPF14, NCF2, NCOA3, NFKB1, NFKB2, NIBAN1, NLRP4, NOTCH2, OAS1, OAS2, OAS3,
OPTN, PARP14, PARP9, PAX5, PDE1B, PDE4DIP, PECAM1, PHETA1, PKIB, PLEKHA2, PLSCR1, PPM1K, PPP1R15A, PPP4R1L, PTK2, PTPRC, PTPRJ, PTPRO, PXN, RAB29, RAB30, RAB8B, RABGAP1L, RASGRP3, RBM43,
REL, RELB, RGCC, RIPOR2, RNF213, RP11-465B22.3, RP11-61L23.2, RP2, RSPH3, RUBCN, RUNX3, RXFP1, S100A10, S100A6, SAMD9, SAMD9L, SAT1, SBF2, SCARF1, SDCBP, SERPINB1, SFXN3, SGCE, SHTN1, SIGLEC1,
SIPA1L1, SLAMF7, SLC12A6, SLC8A1, SLFN5, SMAD3, SNX20, SOCS3, SP100, SP110, SP140, SRGAP2, ST8SIA4, STAMBPL1, STAP1, STAT1, STAT2, STAT3, STS, TAP1, TBX19, TCAF2, TJP2, TMBIM1, TMCC3,
TOMM34, TP53INP2, TP63, TPM4, TRAC, TRAF1, TRANK1, TRIM22, TRIM34, TRIM5, TRIM69, TSPOAP1, UBA7, UBE2L6, USP18, VCL, VDR, VIM, WIPF1, XAF1, XYLT1, ZC3H6, ZFP36, ZNF366, ZSWIM4

Down-regulated or lower (250):
A4GALT, ABCB6, AC005682.6, AC012501.3, ACAD9, ACP5, ACTN1, ADAM22, ADARB1, ADGRA3, ADGRE2, ADGRG5, ADI1, AFMID, AGMAT, AHSA1, ALDH5A1, ALG3, ALKBH2, ALOX15, ANKRD35, ANO4, AP000347.4, ARRDC4, ASRGL1,
ASS1, ATP1A3, ATP2A1, AVEN, B3GALT6, BCAS4, BDH1, BNIP3P41, C1orf216, CA8, CALR, CBX2, CCDC136, CCR2, CCT3, CD320, CDCA5, CDCA7, CDK4, CEL, CENPT, CENPV, CGREF1, CHRNE, CISD3,
CLSPN, CMAHP, CMKLR1, CNNM3, COL24A1, CRIM1, CTC1, CTPS1, CTSC, CTSG, CYB5R1, CYBB, DAB2IP, DCAF4, DCN, DDIT3, DDTL, DERL3, DGCR8, DHFR, DNER, DPH2, DPY19L3, DYRK3, EARS2,
EDA2R, EIF3B, ENHO, ENOSF1, EPAS1, ERGIC1, ERLIN1, EXO1, EXOSC2, FAM27B, FCER2, FCRL4, FECH, FEN1, FKBP4, FOXRED2, FTH1, GABARAPL1, GBGT1, GFOD2, GINS3, GLYR1, GOLGA8N, GPD1L, GRIN2B,
GRPR, HEMK2, HENMT1, HHIP, HPD, HPDL, HSP90AA1, HYOU1, ICMT, IFRD2, IGLC1, IGLC2, IGLL1, IGLL5, INSM1, IRAK1, IVD, JMJD4, JPT2, KANSL3, KCNJ12, KLHL33, LAS1L, LEF1, LGR6,
LIG3, LINC02693, LPCAT1, MANEAL, MANF, MAP1A, MAT2A, MCM4, MCM8, ME1, METAP1D, MRPL24, MRPL27, MRPS25, MRPS7, MTHFD1, MYBPH, MYO18A, NAT9, NBPF1, NCF1B, NHEJ1, NLE1, NLN, NLRP2,
NOP14, NPM3, NPTXR, NQO1, NT5DC2, NUDT17, OCA2, ORC6, PA2G4, PABPN1, PARM1, PCDH9, PDE6G, PGBD2, PINX1, PIR, PITHD1, PNPO, POLR1E, POLR1G, POLR2J4, PPIE, PPP1R14C, PRKAR1B, PRKCB,
PROB1, PRR3, PRR5L, PSMC3IP, PTDSS1, PYCR1, RAB15, RAD51D, RASD1, RBFA, RCC2, RELN, RFLNB, RHOBTB2, RIOX2, RNASEH2C, ROR1, RP11-443P15.2, RP5-850E9.3, RPIA, RPS27L, RRP7BP, SCLY, SELENOS, SEMA3G,
SEMA6D, SETD6, SFXN2, SFXN4, SHD, SIGMAR1, SIX1, SLC25A15, SLC29A1, SLC37A4, SLC40A1, SLC7A6, SLFN11, SMOC2, SMYD2, SORD, SORD2P, SPATA13, SPOCK1, SRSF2, SRSF6, SRSF7, ST8SIA1, SYS1, TBC1D13,
TGFBR3, THRA, TIMM10B, TM2D3, TMCO6, TMEM221, TMEM25, TOE1, TRIM27, TSPAN15, TTC24, TXNDC5, TXNRD1, UBE2G2, UHRF1, UNG, UNKL, VPREB1, WDCP, WDR77, XRCC2, XXYLT1, ZNF3, ZNF587B, ZNF692

Gene set: Irf5 Irf3 Plasmacytoid Dendritic GSE108526 3
Study: GSE108526
